Organism: Homo sapiens
Source: CM4AI KOLF21J CRISPRi Gene Perturbation Atlas, Harmonizome

Up-regulated genes (217):
PLCD4, SPMIP11, HEXA, RP1L1, BPIFC, PGM5, SOCS4, NTN1, SLCO1C1, CCDC24, CRH, CCDC70, TRIM52, SERPINC1, CLINT1, UBE2J2, CYP4A22, KCNC2, CTXND1, TRAFD1, NPFF, IL12RB1, KBTBD7, CXCL13, WDR86,
NCOA4, SPRN, SLC5A8, SPEGNB, SLC6A5, TGM6, ADGB, ZBTB33, POSTN, OXT, GH1, FRK, PPP1R1C, ANGPTL8, ROPN1L, OR5H2, OR51B5, ARMCX5-GPRASP2, TEX12, CD19, CEND1, NOBOX, FNDC8, HTD2, ZACN,
GRIA2, RIMBP2, TEX53, TRPM8, MOG, PTGDR, SLC15A5, CDKN2A, F5, NPBWR1, ASB12, FGR, PLAAT4, IRAG2, SQOR, HMOX2, OR6B1, CCDC198, ZMYND15, CACNG2, KISS1, CAPS, S100A14, CFHR3, DEF6,
ERLEC1, TOMM20L, SERPINA10, NLRP6, CD3G, IDH2, DES, NAB2, ANKRD2, ENTPD8, SNORC, CYP2E1, SLC30A2, IP6K3, REST, ENPP7, CCDC195, MS4A12, TFPI, POTEI, SP5, CRYGB, ZNF396, LILRB3, MDFIC,
CRHBP, BCKDHA, MUC13, OR2L2, IL33, OR8K3, RPEL1, TEX11, PIK3C2G, EVPL, SLC7A4, ITGB7, NKX2-5, ARSF, ATP6V0D2, NDRG1, PSD2, DPPA3, CYP4F12, OR5B2, BCKDHB, CTRC, PDE6A, CEACAM8, OR56A5,
LTB4R2, CD163, MROH8, SHBG, P2RX2, CRYBA1, ROBO2, MED4, PCNT, NPAP1, CHRD, THRSP, RAB6D, FOXP3, NIPAL4, ARHGAP27, TTC16, UGT1A1, KIAA1755, NXNL1, SPEM1, AQP8, CDSN, PATE2, ZNF341,
ABHD15, KLHL27, ADRB1, GOSR2, OR14A16, OR2W3, LPAR5, LY6G6D, LOC124904542, DEFA5, BEST3, TTLL10, OR51A4, PHOSPHO1, TFEC, LOC107986837, EFHC1, MRLN, SLFN14, SPINK13, HNF1B, ZNF165, CMTM5, SCGB3A1, MOV10L1,
AKR1B15, SFTPB, DNAAF19, SEC14L3, LRG1, GCNT3, POPDC2, KRTAP12-1, CYRIB, OOSP3, EFR3B, HTR4, PARP9, GPR35, UGGT2, UCP3, KLK9, EPPIN, HGD, THBD, NHERF4, HECW1, OR10A2, DNTT, SECTM1,
SCD, MAPK7, SLC22A9, OCM, FABP1, NNMT, ABR, RSPH10B2, APOBEC4, CENPP, GALR2, ACTL8, SAMD8, PCDHB1, CASP5, GRIN3A, NAT16

Silenced gene: WFS1
